CPC017 HEPG2 6H-amt hydrochloride-10.0
Homo sapiens, Enrichr library LINCS L1000 Chem Pert

Set type: genes differentially expressed after treatment with a drug or compound
Resource: https://clue.io/

Up-regulated or higher (39):
- REEP4 (receptor accessory protein 4)
- CARD10 (caspase recruitment domain family member 10)
- PYGL (glycogen phosphorylase L)
- HOXB8 (homeobox B8)
- KAT8 (lysine acetyltransferase 8)
- KNG1 (kininogen 1)
- PWP1 (PWP1 homolog, endonuclein)
- CDK10 (cyclin dependent kinase 10)
- CCND1 (cyclin D1)
- AAGAB (alpha and gamma adaptin binding protein)
- IL13RA1 (interleukin 13 receptor subunit alpha 1)
- GRM5 (glutamate metabotropic receptor 5)
- PKLR (pyruvate kinase L/R)
- LMO4 (LIM domain only 4)
- ARID4B (AT-rich interaction domain 4B)
- GPRASP3 (G protein-coupled receptor associated sorting protein family member 3)
- C1orf35 (chromosome 1 open reading frame 35)
- ADAT1 (adenosine deaminase tRNA specific 1)
- GRIN1 (glutamate ionotropic receptor NMDA type subunit 1)
- H2BC8 (H2B clustered histone 8)
- WNT7A (Wnt family member 7A)
- OGT (O-linked N-acetylglucosamine (GlcNAc) transferase)
- ABCC5 (ATP binding cassette subfamily C member 5)
- RAI14 (retinoic acid induced 14)
- NPEPL1 (aminopeptidase like 1)
- GNRHR (gonadotropin releasing hormone receptor)
- WSB2 (WD repeat and SOCS box containing 2)
- ABHD6 (abhydrolase domain containing 6, acylglycerol lipase)
- ASB4 (ankyrin repeat and SOCS box containing 4)
- ESR1 (estrogen receptor 1)
- COMMD8 (COMM domain containing 8)
- CEP57 (centrosomal protein 57)
- LOX (lysyl oxidase)
- GUCY1B1 (guanylate cyclase 1 soluble subunit beta 1)
- CALM1 (calmodulin 1)
- NR3C2 (nuclear receptor subfamily 3 group C member 2)
- LSM14A (LSM14A mRNA processing body assembly factor)
- FNDC3A (fibronectin type III domain containing 3A)
- CFAP68 (cilia and flagella associated protein 68)

Down-regulated or lower (28):
- ABHD5 (abhydrolase domain containing 5, lysophosphatidic acid acyltransferase)
- ACACA (acetyl-CoA carboxylase alpha)
- ACKR4 (atypical chemokine receptor 4)
- AMOT (angiomotin)
- AP3S2 (adaptor related protein complex 3 subunit sigma 2)
- ARAP2 (ArfGAP with RhoGAP domain, ankyrin repeat and PH domain 2)
- ATP6V0E1 (ATPase H+ transporting V0 subunit e1)
- ATP7A (ATPase copper transporting alpha)
- BNIP3 (BCL2 interacting protein 3)
- BTF3P11 (basic transcription factor 3 pseudogene 11)
- CD7 (CD7 molecule)
- CHD3 (chromodomain helicase DNA binding protein 3)
- DSP (desmoplakin)
- ELK4 (ETS transcription factor ELK4)
- MAPKBP1 (mitogen-activated protein kinase binding protein 1)
- SERPINB3 (serpin family B member 3)
- SLC38A6 (solute carrier family 38 member 6)
- SRPK3 (SRSF protein kinase 3)
- WASHC3 (WASH complex subunit 3)
- ZNF783 (zinc finger protein 783)
- ZNF79 (zinc finger protein 79)
- ZNHIT2 (zinc finger HIT-type containing 2)
- ZNHIT6 (zinc finger HIT-type containing 6)
- ZPBP (zona pellucida binding protein)
- ZSCAN12 (zinc finger and SCAN domain containing 12)
- ZSCAN16 (zinc finger and SCAN domain containing 16)
- ZYX (zyxin)
- ZZEF1 (zinc finger ZZ-type and EF-hand domain containing 1)
